Set: Perindopril
Species: Homo sapiens
Database: Enrichr library Proteomics Drug Atlas 2023
Set type: proteins whose abundance changes after treatment with a compound
Resource: https://www.nature.com/articles/s41587-022-01539-0

Up-regulated or higher (145):
- ACAP3 (ArfGAP with coiled-coil, ankyrin repeat and PH domains 3)
- ADM (adrenomedullin)
- ALG13 (ALG13 UDP-N-acetylglucosaminyltransferase subunit)
- ANKRD44 (ankyrin repeat domain 44)
- ARG2 (arginase 2)
- ARHGAP44 (Rho GTPase activating protein 44)
- ATG4D (autophagy related 4D cysteine peptidase)
- ATP5PF (ATP synthase peripheral stalk subunit F6)
- ATXN7L3 (ataxin 7 like 3)
- AZGP1 (alpha-2-glycoprotein 1, zinc-binding)
- B2M (beta-2-microglobulin)
- BANP (BTG3 associated nuclear protein)
- BBS9 (Bardet-Biedl syndrome 9)
- BCAS2 (BCAS2 pre-mRNA processing factor)
- BLOC1S4 (biogenesis of lysosomal organelles complex 1 subunit 4)
- BOD1 (biorientation of chromosomes in cell division 1)
- C1QTNF3 (C1q and TNF related 3)
- CCAR2 (cell cycle and apoptosis regulator 2)
- CCDC9 (coiled-coil domain containing 9)
- CCDC97 (coiled-coil domain containing 97)
- CERCAM (cerebral endothelial cell adhesion molecule)
- CHCHD1 (coiled-coil-helix-coiled-coil-helix domain containing 1)
- CHCHD4 (coiled-coil-helix-coiled-coil-helix domain containing 4)
- CHDH (choline dehydrogenase)
- CNBP (CCHC-type zinc finger nucleic acid binding protein)
- CNIH4 (cornichon family member 4)
- CNPY2 (canopy FGF signaling regulator 2)
- CNTNAP1 (contactin associated protein 1)
- COX5A (cytochrome c oxidase subunit 5A)
- COX7A2 (cytochrome c oxidase subunit 7A2)
- CRCP (CGRP receptor component)
- CRIPT (CXXC repeat containing interactor of PDZ3 domain)
- CROCC2 (ciliary rootlet coiled-coil, rootletin family member 2)
- CYBA (cytochrome b-245 alpha chain)
- CYP1A1 (cytochrome P450 family 1 subfamily A member 1)
- DCLRE1A (DNA cross-link repair 1A)
- DOHH (deoxyhypusine hydroxylase)
- DYNLRB1 (dynein light chain roadblock-type 1)
- ELOC (elongin C)
- ERCC8 (ERCC excision repair 8, CSA ubiquitin ligase complex subunit)
- F8A1 (coagulation factor VIII associated 1)
- FBXL2 (F-box and leucine rich repeat protein 2)
- FLNB (filamin B)
- FUBP1 (far upstream element binding protein 1)
- GLRX (glutaredoxin)
- GRHL2 (grainyhead like transcription factor 2)
- HBB (hemoglobin subunit beta)
- HDAC11 (histone deacetylase 11)
- HNRNPA2B1 (heterogeneous nuclear ribonucleoprotein A2/B1)
- HYPK (huntingtin interacting protein K)
- ICOSLG (inducible T cell costimulator ligand)
- ISL2 (ISL LIM homeobox 2)
- ITGB1 (integrin subunit beta 1)
- JRKL (JRK like)
- KATNBL1 (katanin regulatory subunit B1 like 1)
- KCTD2 (potassium channel tetramerization domain containing 2)
- KDELR3 (KDEL endoplasmic reticulum protein retention receptor 3)
- KDM4D (lysine demethylase 4D)
- KDM6B (lysine demethylase 6B)
- KIAA1586 (KIAA1586)
- LAMA1 (laminin subunit alpha 1)
- LGALSL (galectin like)
- MDM4 (MDM4 regulator of p53)
- MED10 (mediator complex subunit 10)
- MED29 (mediator complex subunit 29)
- MTCH2 (mitochondrial carrier 2)
- MTRF1L (mitochondrial translation release factor 1 like)
- NAT9 (N-acetyltransferase 9)
- NDFIP2 (Nedd4 family interacting protein 2)
- NDRG2 (NDRG family member 2)
- NDUFA11 (NADH:ubiquinone oxidoreductase subunit A11)
- NME4 (NME/NM23 nucleoside diphosphate kinase 4)
- NOS1 (nitric oxide synthase 1)
- NPHP4 (nephrocystin 4)
- NPNT (nephronectin)
- NUCB1 (nucleobindin 1)
- NUCB2 (nucleobindin 2)
- NUP62 (nucleoporin 62)
- PAK1IP1 (PAK1 interacting protein 1)
- PCDHGA10 (protocadherin gamma subfamily A, 10)
- PCGF2 (polycomb group ring finger 2)
- PFDN5 (prefoldin subunit 5)
- PLEKHG6 (pleckstrin homology and RhoGEF domain containing G6)
- PLXNB1 (plexin B1)
- PMF1 (polyamine modulated factor 1)
- POLL (DNA polymerase lambda)
- POLR2I (RNA polymerase II subunit I)
- PRRG1 (proline rich and Gla domain 1)
- PTPRE (protein tyrosine phosphatase receptor type E)
- RALGAPA2 (Ral GTPase activating protein catalytic subunit alpha 2)
- RETREG2 (reticulophagy regulator family member 2)
- REV3L (REV3 like, DNA directed polymerase zeta catalytic subunit)
- REX1BD (required for excision 1-B domain containing)
- RGL2 (ral guanine nucleotide dissociation stimulator like 2)
- RNF126 (ring finger protein 126)
- RPL26 (ribosomal protein L26)
- S100A14 (S100 calcium binding protein A14)
- S100A16 (S100 calcium binding protein A16)
- S100A2 (S100 calcium binding protein A2)
- SAMD12 (sterile alpha motif domain containing 12)
- SAYSD1 (SAYSVFN motif domain containing 1)
- SCNN1A (sodium channel epithelial 1 subunit alpha)
- SET (SET nuclear proto-oncogene)
- SEZ6L2 (seizure related 6 homolog like 2)
- SFN (stratifin)
- SGTB (small glutamine rich tetratricopeptide repeat co-chaperone beta)
- SLC27A3 (solute carrier family 27 member 3)
- SLC6A6 (solute carrier family 6 member 6)
- SPPL2A (signal peptide peptidase like 2A)
- SUMO1 (small ubiquitin like modifier 1)
- SUMO2 (small ubiquitin like modifier 2)
- SURF2 (surfeit 2)
- SYDE1 (synapse defective Rho GTPase activating protein 1)
- TCF7L2 (transcription factor 7 like 2)
- TGFBR1 (transforming growth factor beta receptor 1)
- TJAP1 (tight junction associated protein 1)
- TMEM248 (transmembrane protein 248)
- TMEM41B (transmembrane protein 41B)
- TNNC2 (troponin C2, fast skeletal type)
- TOM1 (target of myb1 membrane trafficking protein)
- TRMT112 (tRNA methyltransferase activator subunit 11-2)
- TSNARE1 (t-SNARE domain containing 1)
- TSPAN5 (tetraspanin 5)
- TTC33 (tetratricopeptide repeat domain 33)
- TTC39A (tetratricopeptide repeat domain 39A)
- TTC9C (tetratricopeptide repeat domain 9C)
- UBE2G2 (ubiquitin conjugating enzyme E2 G2)
- UBE2W (ubiquitin conjugating enzyme E2 W)
- ULK1 (unc-51 like autophagy activating kinase 1)
- UNC13D (unc-13 homolog D)
- USP30 (ubiquitin specific peptidase 30)
- VSIG10 (V-set and immunoglobulin domain containing 10)
- WASF3 (WASP family member 3)
- WSB1 (WD repeat and SOCS box containing 1)
- ZDHHC12 (zDHHC palmitoyltransferase 12)
- ZDHHC3 (zDHHC palmitoyltransferase 3)
- ZG16B (zymogen granule protein 16B)
- ZNF410 (zinc finger protein 410)
- ZNF496 (zinc finger protein 496)
- ZNF524 (zinc finger protein 524)
- ZNF584 (zinc finger protein 584)
- ZNF639 (zinc finger protein 639)
- ZNF669 (zinc finger protein 669)
- ZNF805 (zinc finger protein 805)
- ZNRD2 (zinc ribbon domain containing 2)

Down-regulated or lower (139):
- AAMDC (adipogenesis associated Mth938 domain containing)
- ABLIM2 (actin binding LIM protein family member 2)
- ACTBL2 (actin beta like 2)
- ADGRV1 (adhesion G protein-coupled receptor V1)
- ADSS1 (adenylosuccinate synthase 1)
- AGFG2 (ArfGAP with FG repeats 2)
- ANKRD26 (ankyrin repeat domain 26)
- APBB1 (amyloid beta precursor protein binding family B member 1)
- ARHGAP22 (Rho GTPase activating protein 22)
- ASB7 (ankyrin repeat and SOCS box containing 7)
- ATP2C2 (ATPase secretory pathway Ca2+ transporting 2)
- BACH2 (BACH transcriptional regulator 2)
- BCL6 (BCL6 transcription repressor)
- BCOR (BCL6 corepressor)
- CAB39L (calcium binding protein 39 like)
- CALHM2 (calcium homeostasis modulator family member 2)
- CBARP (CACN subunit beta associated regulatory protein)
- CCNDBP1 (cyclin D1 binding protein 1)
- CD40 (CD40 molecule)
- CDC42EP2 (CDC42 effector protein 2)
- CELSR3 (cadherin EGF LAG seven-pass G-type receptor 3)
- CERK (ceramide kinase)
- CHAC1 (ChaC glutathione specific gamma-glutamylcyclotransferase 1)
- CHST12 (carbohydrate sulfotransferase 12)
- CHTF8 (chromosome transmission fidelity factor 8)
- CLTA (clathrin light chain A)
- CNTRL (centriolin)
- CYP4F22 (cytochrome P450 family 4 subfamily F member 22)
- DCHS1 (dachsous cadherin-related 1)
- DEPDC1B (DEP domain containing 1B)
- DOCK3 (dedicator of cytokinesis 3)
- DRC4 (dynein regulatory complex subunit 4)
- DTNB (dystrobrevin beta)
- DTWD2 (DTW motif tRNA-uridine aminocarboxypropyltransferase 2)
- EEF1A1 (eukaryotic translation elongation factor 1 alpha 1)
- EFCAB7 (EF-hand calcium binding domain 7)
- EIF4EBP1 (eukaryotic translation initiation factor 4E binding protein 1)
- EIF5A2 (eukaryotic translation initiation factor 5A2)
- ENKD1 (enkurin domain containing 1)
- ENTPD2 (ectonucleoside triphosphate diphosphohydrolase 2)
- ERI3 (ERI1 exoribonuclease family member 3)
- FAM117A (family with sequence similarity 117 member A)
- FAM120C (family with sequence similarity 120 member C)
- FAM234B (family with sequence similarity 234 member B)
- FAT2 (FAT atypical cadherin 2)
- FN1 (fibronectin 1)
- FXR1 (FMR1 autosomal homolog 1)
- GEMIN2 (gem nuclear organelle associated protein 2)
- GHDC (GH3 domain containing)
- HDDC3 (HD domain containing 3)
- HECA (HECA ribonucleoprotein granule regulator)
- HIKESHI (heat shock protein nuclear import factor hikeshi)
- HKDC1 (hexokinase domain containing 1)
- HPS1 (HPS1 biogenesis of lysosomal organelles complex 3 subunit 1)
- HSPA1L (heat shock protein family A (Hsp70) member 1 like)
- IGFBP5 (insulin like growth factor binding protein 5)
- IMMT (inner membrane mitochondrial protein)
- INPP5A (inositol polyphosphate-5-phosphatase A)
- INSR (insulin receptor)
- IQCB1 (IQ motif containing B1)
- IRAK2 (interleukin 1 receptor associated kinase 2)
- KBTBD11 (kelch repeat and BTB domain containing 11)
- KCTD6 (potassium channel tetramerization domain containing 6)
- KDELR1 (KDEL endoplasmic reticulum protein retention receptor 1)
- KIAA0513 (KIAA0513)
- KLHL23 (kelch like family member 23)
- LASP1 (LIM and SH3 protein 1)
- LATS2 (large tumor suppressor kinase 2)
- LRP5 (LDL receptor related protein 5)
- LRRC49 (leucine rich repeat containing 49)
- LRRC8C (leucine rich repeat containing 8 VRAC subunit C)
- LRRCC1 (leucine rich repeat and coiled-coil centrosomal protein 1)
- MCF2L (MCF.2 cell line derived transforming sequence like)
- MED12L (mediator complex subunit 12L)
- METAP2 (methionyl aminopeptidase 2)
- MICAL2 (microtubule associated monooxygenase, calponin and LIM domain containing 2)
- MIPOL1 (mirror-image polydactyly 1)
- MMP14 (matrix metallopeptidase 14)
- MORC4 (MORC family CW-type zinc finger 4)
- MRPL20 (mitochondrial ribosomal protein L20)
- MTRF1 (mitochondrial translation release factor 1)
- MYO15A (myosin XVA)
- NBEAL1 (neurobeachin like 1)
- NCKAP1L (NCK associated protein 1 like)
- NEMP1 (nuclear envelope integral membrane protein 1)
- NOL3 (nucleolar protein 3)
- NPHP1 (nephrocystin 1)
- PAH (phenylalanine hydroxylase)
- PECR (peroxisomal trans-2-enoyl-CoA reductase)
- PHKA1 (phosphorylase kinase regulatory subunit alpha 1)
- PJA2 (praja ring finger ubiquitin ligase 2)
- PLD1 (phospholipase D1)
- PLEKHA7 (pleckstrin homology domain containing A7)
- PML (PML nuclear body scaffold)
- PRKCB (protein kinase C beta)
- PTMA (prothymosin alpha)
- PTPRB (protein tyrosine phosphatase receptor type B)
- RAB28 (RAB28, member RAS oncogene family)
- RAB31 (RAB31, member RAS oncogene family)
- RASA4 (RAS p21 protein activator 4)
- RIC8B (RIC8 guanine nucleotide exchange factor B)
- RILPL1 (Rab interacting lysosomal protein like 1)
- RMDN2 (regulator of microtubule dynamics 2)
- RNF146 (ring finger protein 146)
- RNF170 (ring finger protein 170)
- RNF6 (ring finger protein 6)
- SATB1 (SATB homeobox 1)
- SBSN (suprabasin)
- SCYL3 (SCY1 like pseudokinase 3)
- SHLD2 (shieldin complex subunit 2)
- SLC25A30 (solute carrier family 25 member 30)
- SLC25A46 (solute carrier family 25 member 46)
- SLC30A1 (solute carrier family 30 member 1)
- SLC41A3 (solute carrier family 41 member 3)
- SLC5A3 (solute carrier family 5 member 3)
- SNAP91 (synaptosome associated protein 91)
- SUGCT (succinyl-CoA:glutarate-CoA transferase)
- SYPL1 (synaptophysin like 1)
- TFPI (tissue factor pathway inhibitor)
- TMEM106C (transmembrane protein 106C)
- TMEM230 (transmembrane protein 230)
- TMEM242 (transmembrane protein 242)
- TNFRSF12A (TNF receptor superfamily member 12A)
- TPCN1 (two pore segment channel 1)
- TRAF6 (TNF receptor associated factor 6)
- TRIM15 (tripartite motif containing 15)
- TSC22D1 (TSC22 domain family member 1)
- UBE2E2 (ubiquitin conjugating enzyme E2 E2)
- UBQLN1 (ubiquilin 1)
- VCF1 (VCP nuclear cofactor family member 1)
- WWC3 (WWC family member 3)
- ZBED5 (zinc finger BED-type containing 5)
- ZFHX2 (zinc finger homeobox 2)
- ZFP37 (ZFP37 zinc finger protein)
- ZMAT3 (zinc finger matrin-type 3)
- ZNF33A (zinc finger protein 33A)
- ZNF729 (zinc finger protein 729)
- ZSCAN21 (zinc finger and SCAN domain containing 21)
- ZSCAN25 (zinc finger and SCAN domain containing 25)
